IRF9 OE HUMAN GSE50002 CREEDSID GENE 1653 DOWN
Homo sapiens, ChEA3 benchmark signatures

Content: genes that go down after a single transcription factor is knocked out, knocked down or overexpressed (GEO study)

Genes (268):
ASB7, IDI1, CAPN5, RAB27A, PEX19, FCGRT, JUP, NEK1, RNF5, ERBB3, PTGS1, CLYBL, CDON, XBP1, BCAT2, PIM3, CDK19, STX5, POF1B, CHAC1, ARFGAP3, CLIP3, GALNT7, RNF125, DNAAF6,
SESN3, INMT, FDPS, ADAMTS9, SLC68A1, SCP2, SMTNL2, SORBS3, KDM7A, RBM47, IL33R, H1-0, INSIG1, KCNIP3, KCTD17, TPH1, PRSS8, ARL10, MCEE, ABCD1, DNAJB9, SGCB, TRERF1, GNRH1, DHRS7,
AGTR1, TXNIP, WDR54, RRAS, EGR2, MIR15A, BCAT1, FAM117B, SLC17A5, ACP6, ADHFE1, RAB39B, RAB3IL1, PLOD2, BNIP3, MAPRE2, CDC40, ST18, DDIT4, PDCD4, JARID2, GSAP, GTF2E2, ATF3, PHF21A,
DRAM2, RORA, ASL, SIAE, CYP27A1, RORC, RPS19, DGKA, ALDOC, ENTPD3, RAB2B, MME, CHRDL2, ACAA2, INPP5J, RB1, ZFYVE1, SGTB, NARF, NUPR1, PFKP, TPMT, REEP6, TMEM100, CYP2S1,
GNPDA2, GNG2, PNRC1, PRXL2A, DHX40, BNIP3L, TUBB2B, RCOR2, IDS, BHLHA15, KLHL24, NQO2, MAGT1, BTG2, DAPP1, METTL27, RIPPLY3, SMARCA2, DNAJC22, ACOT2, TSPYL3, TMEM176A, SERINC5, SLC6A9, PCMTD2,
CENPT, DPYSL5, PKP2, YPEL3, LPIN1, GRHPR, GOLPH3L, SLC15A2, KRT4, PDK2, TMED9, CAVIN3, TCP11L2, NAPEPLD, TMEM45B, TMPRSS11E, NDRG2, GHR, TRMT112, PJVK, MSRB2, CROT, ABCC2, ATG4C, PDK1,
MAF1, OGN, ADH7, LAMB1, SLC10A4, ATG13, MED27, PROKR1, EDA2R, DYRK1B, NADK2, SELENBP1, APH1A, ZCCHC24, PYCR1, ELF3, MBLAC2, NFKBIA, CREBRF, ROPN1L, CALCOCO1, VEGFA, ARHGAP18, PRXL2C, PNRC2,
CTXN1, NICN1, GBE1, PRKRA, GSTM1, CD109, NEDD9, CDKN1A, FMO1, SAT2, KYAT3, INPP1, ABHD1, GPT2, NECTIN2, HERPUD1, DYNC2LI1, GSTM5, EGR1, PFKM, FAH, MAP1LC3B, COG5, GLIPR2, TOB1,
PTGR1, B9D1, ERO1B, KLF8, AKR1B10, PIAS3, HIF3A, B4GALT3, ORAI3, YPEL2, HEXIM2, MR1, CYP39A1, IGFBP5, IFT56, ELMO1, DHTKD1, FBXL20, ANTXR1, DAPK1, DCPS, CDC14B, GDPD3, CCNG2, CLDN10,
MPST, FAM13A, NNMT, DDT, ARHGAP29, SFXN3, SMIM14, CCPG1, GPX2, LBH, H2AC6, PLAG1, NUCB2, HOXB13, KCNE3, SNORD35A, ERO1A, GSTA4, RBL2, CMBL, BBS4, SNTB1, PXMP4, CDC42EP5, NEK3,
ZFP57, IDH1, NT5E, IRS1, PLIN3, CIART, DPF1, BBS9, PCK2, PRKAR2B, SFXN4, TIRAP, CXCL2, LRRC61, IFT80, NBR1, PLCD1, FFAR4
